ITPR1 knockdown 96h HEPG2
Homo sapiens, Enrichr library L1000 Kinase and GPCR Perturbations

Set type: genes differentially expressed after knockdown, knockout, mutation or overexpression of the named gene
Resource: https://clue.io/

Up-regulated or higher (300):
AANAT, ABCB11, ABCC8, ABHD3, ABL2, ACAP2, ADAM20, ADAM22, ADGRD2, ADRB2, AKAP17A, ALOX12P2, ANGPT4, ANXA2P1, AQP7, ARHGEF4, ARMCX5, ASH1L, ASMTL-AS1, ATP2A2, ATXN8OS, BCL10, BIN3-IT1, BIRC7, BRS3,
BTG2, C1orf21, CA6, CACNA1S, CARD14, CARD8, CCDC15, CCDC30, CCL25, CCR8, CDH20, CDHR5, CDON, CFAP410, CFAP46, CFAP74, CFHR2, CHD3, CHP2, CHRNA10, CIB2, CIITA, CMKLR2, CNR1, CNTFR,
COMP, CPNE6, CRELD1, CTLA4, CYLC1, CYP11A1, CYP2D6, DCAF10, DELE1, DFFB, DIPK2B, DNAH3, DNAJC4, DNM1, DOCK6, DPF3, DRD5, DUSP21, EFCAB14, ELP6, EPM2A, ERC1, ERCC8, ERICH1, ESR1,
EXOC2, EXOC7, EYA4, F11, FAM163A, FBXO41, FBXW10B, FCGR2C, FETUB, FFAR3, FGF23, FKSG49, FLJ22184, FLT4, FOXN3-AS2, FOXO4, GAL3ST4, GALR3, GBX1, GFOD1, GJA3, GLI3, GLYAT, GPATCH1, GPATCH2L,
GPC1, GPR132, GPR157, GPR75, GRM2, H2BC10, H2BC5, HBB, HCFC1, HDGFL3, HES2, HEYL, HOXA3, HOXB6, HOXD9, HPCAL4, HSD17B8, IFNA17, IFNB1, IFNW1, IKZF1, ING4, INPP4B, IRAK4, KCNA10,
KCNIP2, KCNJ5, KDM4B, KDM6B, KIAA0509, KIF5A, KLF17P1, KLHL1, KPLCE, KRT84, KSR1, LAMA1, LAMA4, LCAT, LDOC1, LOC100129648, LOC100506571, LOC92249, LYZL6, MAGEB4, MAP2K7, MAP3K13, MAP7D3, MAPK10, MCF2,
ME1, MEF2D, MIIP, MKRN7P, MPPED1, MTAP, MTF2, MYCL, MYH13, MZF1, NCR1, NECAB2, NEU3, NEUROD6, NGB, NGLY1, NPY4R, NR2E1, ODAD2, OGFOD3, OLFM1, OR12D3, OR2S2, OR3A3, OR5I1,
OR7A5, OR7C1, OR7E24, OSBP, OTULINL, PADI3, PAIP1, PAK6, PARM1, PCDHGA8, PDE1B, PDE3A, PDE4C, PDE7B, PDPR, PDX1, PEX1, PHTF2, PKLR, PKN2, PLEKHA2, PLSCR4, POM121L2, POU6F1, PPARD,
PPP1R12B, PPP1R17, PPP2R3A, PRDM1, PRKCE, PROZ, PRR11, PRY, PSKH1, PTPN7, PTTG3P, PWAR5, RAB26, RAB36, RABEP1, RAD51D, RANBP9, RAPGEF1, RARB, RASGRF1, RFX1, RING1, RNF19A, RO60, RPIA,
RPL10A, RPL18, RPL39L, RPRD2, RPRM, RSF1, S1PR2, SAA3P, SAMD14, SARDH, SARS1, SCN2B, SDK2, SEL1L, SEMA3F, SIK2, SIRT6, SLC17A7, SLC1A6, SLC22A7, SLC25A14, SLC26A1, SLC38A3, SLC66A2, SMG6,
SMPDL3B, SNCG, SNORA21, SNX29, SOX2, SP2, SRGAP3, SSTR4, SSTR5, SSX2IP, SSX7, STEEP1, SUMO3, TAAR3P, TAF5L, TAS2R14, TBX4, TCP10L, TEC, TECTA, TFR2, TK1, TMEM8B, TMSB4Y, TNFSF8,
TNNT3, TNR, TNXB, TPP1, TPPP, TRAPPC9, TRIM48, TTC21B, TTPA, TUT1, UGGT1, VDR, VPS52, WNT2B, XIAP, YIPF4, YJU2B, ZBTB39, ZCCHC4, ZIM2, ZNF551, ZNF696, ZNF768, ZNF839, ZP2

Down-regulated or lower (300):
AAR2, ABCA11P, ABCB1, ABCC2, ABI2, ACKR2, ACTG1, ADAP1, ADGRG6, AKAP4, ALG3, ALG5, ANGEL2, ANKS1B, ANXA13, AOPEP, AP1AR, AP3S2, AP4S1, APEX1, ARFIP1, ARHGEF40, ARL2, ASPA, ATOSB,
ATP8B4, ATXN3, BANF1, BAZ1A, BBS10, BECN1, BRAF, BRMS1, C22orf31, C3orf36, CA5A, CALM2, CAPN10, CAPRIN1, CAT, CDC123, CEMIP2, CENPT, CEP76, CETN3, CGREF1, CHD9, CHMP2B, CHST3, CLCN5,
CLDN18, CLTC, CLUHP3, CMPK1, CNMD, CPLX2, CRTAP, CRYGC, CSPG5, CT62, CXCL2, CXCL5, CYTH1, DCAF17, DDX23, DGKE, DICER1, DMAC2L, DNAAF8, DNAJA1, DOCK5, DPYSL2, DST, DYNC1LI1, E2F4,
E2F6, EED, EEF1A1, EEIG1, EFCAB11, EIF4E2, EMID1, EML4, EPB41L2, EPCAM, ERGIC3, ERP44, EXTL1, FEZF2, FGD6, FN1, FN3KRP, FOSL2, FOXL1, G3BP2, GABARAPL3, GABRG3, GALNT6, GCDH, GCFC2,
GDNF, GLCE, GLRA1, GMFB, GNAS, GOLGA7, GOSR2, GPR107, GPR35, GRB10, GTPBP4, HCRT, HCRTR1, HDAC3, HIP1R, HMGXB3, HNRNPU, HPRT1, HSD17B14, HSPA8, HSPB8, HTR7P1, HYAL2, IGF1, IGHMBP2,
IGHV5-78, ILK, INSR, IPPK, ITPR3, JADE2, KCNQ3, KHNYN, KLHL21, KLHL36, KPNA6, KRT8, LARP1, LARP4B, LDHAL6B, LLGL2, LOC282997, LPAR1, LPIN2, LRRC8E, LSAMP, LUZP1, MACF1, MAP2K4, MAP2K5,
MAPK13, MAPKAPK2, MBL1P, MDFI, MED14, MED21, MED8, MORC2, MRPL40, MRPS31, MTIF2, MVP, NACA2, NANS, NAV2, NCOA4, NDEL1, NDUFA1, NENF, NEU2, NF2, NHLRC2, NIN, NMRK2, NOL6,
NOX5, NPC1, NR2F6, NUBPL, ONECUT2, OTUD7B, P3H1, PARG, PCBP3, PCMT1, PGLYRP1, PITPNM1, PLA2G2E, PLA2G3, PLEKHM2, PLSCR3, POFUT1, POMT2, POSTN, PPARG, PRNP, PRORP, PRSS21, PSMB6, PSMD11,
PTBP3, PTPRS, PUM2, PUS1, PVR, PYGO1, RAI1, RALGAPB, RASL11B, RBBP8, RBM12B-AS1, RDH8, RELN, RNASEH2A, RNF114, RNF6, RPA2, RPL13A, RPL21, RPL23A, RPL32, RPL41, RPLP0, RPN2, RPS13,
RPS18, RPS2, RPS29, RPS6, RPS6KA4, RTCB, S100A13, S100A4, SBSPON, SCIN, SEC11A, SEH1L, SEMA4F, SEPTIN9, SERINC3, SF3B2, SIM2, SLC25A40, SLC35F6, SLC35H1, SLC67A2, SLC6A6, SLC7A6, SLITRK5, SMU1,
SNTB1, SNX1, SNX17, SP3P, SPR, SRP72, STK24, STXBP2, STYXL1, SUZ12, TATDN2, TBC1D13, TCN2, TGFBI, THOC1, TIMM8A, TLE1, TM9SF1, TMUB2, TOMM70, TP53TG5, TPI1, TRAM2, TRDMT1, TRIM14,
TUG1, TWNK, UBA52, UBC, UBE3C, UBL4A, UQCRFS1, UROS, USP24, UTP6, VAPB, VAT1, VPS33B, WAPL, WASHC4, WSCD1, XYLB, ZBTB1, ZBTB6, ZDHHC24, ZFP64, ZFYVE16, ZNF442, ZNF484, ZNF614
